Gene list: GSE190681_1_v_0_rtcb_mouse
Species: Mus musculus (genes given as human orthologs)
Database: Harmonizome dataset RummaGEO Gene Perturbation Signatures
Description: wt 6w strain c57bl/6 oocyte developmental stage fully grown gv /variation vs rtcb ko 6w strain c57bl/6 oocyte developmental stage fully grown gv /variation knock (RummaGEO, )
Study: GSE190681
Link: https://rummageo.com/term-search?q=GSE190681
Set type: gene perturbation
Association: gene-gene perturbation associations by differential expression of genes across RNA-seq samples from NCBI GEO
Measurement: gene expression by RNA-seq

Increased expression (474):
FRG1, TP53I13, ZNF446, HNRNPLL, TNKS2, PTCRA, IMP3, C11orf68, PSPH, OPTN, CEP57, FABP4, TRIM23, STIMATE, CCDC127, BTG1, C5orf24, SPRING1, BDP1, MOB4, PHETA1, HAPSTR1, MRPL57, PI4K2A, TRAPPC4,
ERICH1, NOB1, OSGIN2, MRPL12, SPPL3, CACYBP, TIMM17B, PPIB, CDK4, ATP8B1, BAZ2B, ZBTB35, ZRSR2, NICOL1, SLC30A1, KMT2E, BCL10, RIMS1, ADAMTS19, SFT2D2, TFCP2L1, CRACD, CDS2, SCAMP1, USP53,
PGAM1, PTRH2, CLCN3, PCF11, LRRC58, PCGF5, ESR2, SERINC1, TMSB10, FMR1, ID3, ZNF639, IGFBP7, TMEM167A, GNA11, SELP, MSMO1, SHLD3, MBNL3, TOMM20, KLB, BAIAP2, C12orf43, LSM8, TUSC2,
RIN3, LSM1, H2AZ2, LRR1, GAREM2, CYTH3, KCNMB4, BRK1, ASH1L, ARID5B, TSLIG3A, SIRT1, METTL21A, CDK9, SDHB, NR1D1, SGK1, FERMT2, OPN1MW, PANK2, RPL39, MAN1A2, TMX1, ITPR2, RNF138,
MRPL43, VGLL4, SELENOF, PSMD7, CTNNA2, CDKL4, RPL17, ID2, ICA1L, RABGEF1, FYTTD1, ZNF644, UQCRQ, DR1, MORF4L1, SUMO1, FKBP1A, PGD, TMEM35B, MVK, POU1F1, NUDCD2, MOCOS, PLPP3, TGIF1,
RBBP9, WDFY1, KANSL1L, CBX3, UGT8, TGFBI, AVPI1, PGLYRP1, UBE2A, TLE4, ETV1, PPM1K, H2AZ1, SLX4IP, RHBDD3, MRPS26, TGS1, NOX1, RING1, DTWD1, MTF2, ZNF746, PUM1, AMMECR1, COX7B,
SLC35E1, SRSF7, TMEM167B, PLPP1, RNF7, CHAC1, CALB1, RAB9A, TPRKB, ROCK2, KBTBD2, IRS2, SRP19, DIABLO, JKAMP, HIPK3, TCF24, POLR3K, SEPTIN14, SKIC8, POLR1D, TGFA, ADARB1, TMEM165, ARL5A,
HMCES, HSF5, NANP, BBS12, CDC73, ZNRF2, CCNT1, MRPL49, H2AJ, UQCRB, SEC14L1, RNF182, RPL23A, R3HDML, PINLYP, SELENOK, TRMT10C, IMMP1L, MAEL, PACSIN3, CCDC137, ANKRD10, UBE2C, DAW1, STIM2,
ZFX, UBE2V2, TASOR, RPS19BP1, ERI1, TKTL1, KPNA4, POFUT3, WASHC3, SDE2, FAM76A, GSKIP, ATP5PF, VTN, ZNF707, SIMC1, FGFR1OP2, TET2, SPINT2, RPL35A, SYCP3, DNPEP, WDR44, NCEH1, NCBP2AS2,
GRHL3, ARL6IP6, COPRS, TMEM71, ZNF24, MAB21L2, ASF1A, VPS54, MTFR2, BTBD1, APTX, ELF1, ARPC1A, GSC, LRCH2, HAUS2, TBPL2, SERF2, TMEM70, PPIL1, ACAD8, ACTR6, GNG5, OR6J1, PDCL,
CCDC71L, CLDN8, LEMD2, TCFL5, PMM2, CSNK1G1, SETD1B, DYNLL1, MFHAS1, MRPS7, DDT, POLR2H, ASB5, SOAT1, CGGBP1, B3GNT7, POPDC2, ZSWIM6, ZNF597, CREM, HILPDA, JPT1, YAF2, BET1L, BRWD3,
COMMD6, PSTK, PRKX, CRB3, CIB1, NR3C1, ARRDC3, FTH1, ADCY6, NAXD, TSN, GCSAM, DVL1, CEP170, MACIR, ARID4B, H1-5, ZNF609, SH3BGRL, RNF11, VAMP3, CA9, SAR1A, LRRC7, NUBP2,
IKZF5, EPM2AIP1, COX6B1, DNAJB9, NDUFV3, NMBR, FIGLA, REX1BD, FAM168B, BCL7A, CILP2, NPAS3, SRSF11, EMP2, MKNK2, TSPAN3, JMY, MKRN2OS, COQ10B, MRPL13, KIAA0232, CCNG2, PANK3, LSM12, SLC16A1,
MALT1, SF3B6, MAT2A, DIDO1, COX8A, CRIPT, PAK2, TASP1, LYSMD2, GATA1, STARD4, RBMX2, CEBPD, POLR1C, MIER1, DUSP28, ANKS3, TSPAN13, POLR2J, BARD1, TMEM11, PTGFRN, PTTG1, BRIP1, FLRT3,
KDM4C, SMIM15, CCNE1, ARF4, MCL1, PSMG2, CAAP1, NCOA7, SYNCRIP, GLOD4, ISOC2, PDCD10, GNPDA2, MBLAC2, TRIM59, CCNQ, TMEM37, CEP350, NXT1, RPL15, SP3, TMEM243, CKS2, CWC25, BTG3,
ZC3HC1, DAB2IP, CABP1, PCMTD2, GPAT3, NEMP1, METTL23, FOXR1, FAM89A, TTYH1, WDR77, FAM20B, DNM3, RPS3, TBC1D20, PSMG3, RPS3A, ZFYVE21, NR1D2, PBDC1, TSR2, TTC19, MRPL41, TWSG1, DUSP16,
RSRP1, NLRC3, HMOX2, TRPV3, WBP4, MISP3, CPOX, EMC4, SRSF9, TAF1D, DBI, ZBTB34, DPH6, MPLKIP, SERTAD1, ANKRD37, RABL6, PBRM1, LRFN4, STK16, FDPS, H3C1, IAH1, RBBP6, DNAJB14,
EEF1AKMT1, IL23A, ESX1, HNRNPA0, CHIC1, MAP3K3, ENDOG, TIMCC, ANKRD23, TM2D2, FDX1, H3C13, INKA2, CHCHD1, RPL22L1, HINT1, INPP5F, TMEM138, RPL24, PLPP5, ZNHIT3, FAM76B, LCA5, SMAD5, MRM2,
EIF4EBP1, GRB2, PSMG1, UHRF2, PPIH, SPATA21, CENPV, CNIH1, PRKAA2, ARPC5L, ARL14EPL, PPP1R3F, ARPC5, HIGD1A, KTI12, CRCP, OTULIN, TRPM2, RPS29, RPS25, NUCKS1, MRPL15, COX7A2, L3HYPDH

Decreased expression (516):
GDA, TACC2, TMEM117, LRP11, UBR4, PDIA4, NHSL1, EDAR, NOC4L, MAST4, NEK7, ABR, DDR2, HM13, CDC42BPA, SMYD3, LDLRAD3, PRIM1, KDM2B, GRM3, MIA3, FBXO38, KIF1B, SPAG1, PPARG,
TRPC4, DNTTIP2, PHB1, USP51, ZFP69, FBXO9, NIN, AIFM1, MAN2A1, CDCA2, ITSN1, TTC33, GRIP1, IARS1, OSBPL5, RASSF6, MTSS1, AMFR, DAB1, ZCCHC8, MAP1B, NSF, LIG1, RAD51B, RARB,
PHACTR3, NCOA3, SPECC1L, POU2F3, SORBS2, KIF23, ANKRD6, GBF1, SLC26A5, MCM8, TMEM182, CCDC171, ARID1B, EIF2AK1, DIRAS2, PLXNA2, FBXL20, PPP1R3D, UFL1, PKP4, OFD1, PLXNB2, BLMH, DST, BUD13,
RPAP2, AP3D1, ATR, LURAP1L, MSRB3, ARHGAP26, THUMPD1, RNF180, FANCI, YPEL1, CANX, KRT25, C18orf54, HOOK3, MARK2, ITPR1, FARSB, NVL, SHTN1, GPM6A, RIBC1, SLC23A2, SEMA5A, LRP1, UTP15,
STT3A, TSNAX, VPS53, MTREX, S1PR3, CTNNA1, CCT2, GOLGA4, NXT2, JADE2, CENPF, MDM4, PCNT, MYO5B, AFDN, DCLK2, CCDC93, NAV1, ALPL, ESPL1, NOL6, INTS9, ACAT1, DNAH5, SUGCT,
SLC7A2, MTHFD1, UBA1, IPCEF1, DBH, OSBPL8, SYNE2, TNFRSF21, METTL5, RNF213, CTPS2, MASP1, CHD7, STAU2, SEMA6D, PHGDH, MLH1, GNL2, BAZ1B, RPL5, TOPAZ1, MYO18A, CLIP4, PFKL, DCAF6,
EFHC2, LRCH1, SLC4A1AP, ECHDC1, PLD1, PPA2, EEFSEC, PMS1, VRK1, NYAP2, PABPC4, PTPRB, SMARCA4, NBAS, TTLL10, CLTC, MAP3K5, RDX, EHD4, ITPR3, U2SURP, TAF1B, HASPIN, ALDH1L1, BMS1,
F2RL2, LARP7, LMO7, MYH9, COPB2, VCPIP1, CRHBP, SYNGR2, ATP11C, FXR1, AASS, KIT, FRYL, ENPP2, MYH11, SEC22B, MELK, SYT17, GNAT2, RUBCN, GCC2, DNAJB11, TFAP2C, NAA16, ITSN2,
COBL, DNMT1, EXOC1, UBA6, ADSS2, LEPROT, MERTK, GMDS, HUS1, CPM, LDHB, VPS8, PNPLA1, CREBBP, E2F2, CEP162, GRHL1, LAMA1, SERPINB12, AURKB, KBTBD7, AHSA1, NUP93, FRMD4A, TRAPPC11,
KBTBD8, MECOM, TVP23B, CCT5, CEP164, STK36, PADI6, BPGM, AQR, COPG2, DCP1A, GRID1, PKN1, SPART, GUCY2C, SMG6, IK, SGSM1, MB21D2, ATP2C1, RAB32, PRRC2C, RESF1, FGF7, CCDC181,
LRATD2, BMAL1, PACS1, PARN, TET3, SEC23IP, GLMN, STXBP2, HSP90B1, RPE, PHKA2, MECR, HENMT1, SEC24C, TSPAN5, PLK1, FAT1, EP400, NPAS2, STX17, HAUS3, DNAJA4, TCF7, LEO1, IL10RB,
CRYL1, CEP170B, PDE6B, PDCD1, DNAH10, MCCC1, AAAS, MED24, UNC13C, UHRF1, PDZK1, CYFIP2, RBM6, CHN2, PSMD6, THSD4, SLC2A2, LAMA5, TENM3, OPA1, GALM, EIF2AK4, CSAD, RNF111, ICE2,
BRCA2, USP46, GIT2, ECPAS, CCSER2, SS18L1, UBE2G1, DPP4, SWAP70, OMA1, KRT73, FBXO43, FMNL3, TIAM2, SERINC5, PARP1, ABLIM3, CHFR, PDZD2, ABCC4, RNFT1, MYO10, MAP4, RDH10, FSD2,
SCN10A, ROBO1, BIRC6, KATNAL2, DDX25, LYPD3, NUP85, CA10, ZUP1, GCN1, CAMK1D, UNC13B, LAMA2, TPR, AP3S2, MTAP, UBAC2, RSPO2, BAIAP2L1, KNSTRN, SLC30A3, GPD1L, KLHL32, MAGI2, DNAJC3,
MSH4, DHX29, KTN1, TAX1BP1, PRKD1, ARK2C, SERPINE2, NUAK1, GPATCH1, CLASP2, TAFA2, COQ3, INTS3, KLF11, RTKN2, PALB2, TIRAP, USP8, PTPRF, FLNB, MSH3, NOS1, KALRN, PLAT, C11orf42,
IPO5, MFN1, ITGB3, FKBP15, GALK2, MPDZ, EEA1, ARSG, BMPR1B, MADD, ARFGAP3, GOLGB1, RBM17, MAMDC2, NUP107, RTCB, BCAS3, PAPOLA, MTUS1, CAMK4, FBXL7, POLR1A, ATP9A, DEPDC5, BMP2K,
OPHN1, ARHGAP28, ZDHHC24, LZIC, SPDL1, EPB41L2, RARS1, ENTREP2, CLIP2, CDO1, NAV3, SF3B2, ZMIZ1, SCAMP2, RBBP8, CAPN1, LCP2, UNC5C, AMPD2, PLPP2, CCT8, NCAPG, WDFY3, MYO1D, SEC24D,
SLC9D1, MSRA, SUPT6H, PNPLA8, ARSB, MTOR, NSFL1C, ARF1, CERS5, NUP88, GRINA, NCKAP5, XRCC5, TNFAIP8, GNAS, WWOX, MCM3AP, NDUFV1, POLE2, MTDH, USP48, POLE, PITRM1, AKAP12, GDI1,
NPHP3, SUPV3L1, PHOSPHO2, EGFR, TMEM132D, MTERF4, MTMR4, BLZF1, TXNDC2, CABIN1, RPF1, SLC35A5, COPA, TTLL7, DENND11, MAPRE2, CSF1, CWC22, KASH5, SETX, SUPT16H, CDK20, LIPT1, KIAA1217, HPSE,
DLAT, SLC2A12, TERB1, CKAP5, BLM, EXO5, SNAP47, EPB41, SEC13, MACF1, PLCL1, EXTL1, NLRC4, DNAH8, DOP1B, COBLL1, NLN, PDE3A, ZNF830, IFTAP, SRRM2, JAK1, CDK5RAP2, DMXL2, BANK1,
NUMA1, FAM222B, SKAP2, ADARB2, HSPBAP1, RBBP7, RUNX1T1, NUP214, SUCLG2, SLBP, VTI1A, USP24, ANAPC4, SCML2, KMT2C, ADA
